Organism: Homo sapiens
Source: Enrichr library Old CMAP
Set type: genes differentially expressed after treatment with a drug or compound
Resource: http://www.broadinstitute.org/cmap/

Up-regulated or higher (100):
- DUSP1 (dual specificity phosphatase 1)
- HCFC2 (host cell factor C2)
- MCL1 (MCL1 apoptosis regulator, BCL2 family member)
- IRS2 (insulin receptor substrate 2)
- EGR2 (early growth response 2)
- KDM6A (lysine demethylase 6A)
- CGA (glycoprotein hormones, alpha polypeptide)
- EFNA1 (ephrin A1)
- PKN2 (protein kinase N2)
- IL11 (interleukin 11)
- DDIT3 (DNA damage inducible transcript 3)
- EGR1 (early growth response 1)
- GEM (GTP binding protein overexpressed in skeletal muscle)
- OVOL1 (ovo like transcriptional repressor 1)
- EPHA2 (EPH receptor A2)
- STX3 (syntaxin 3)
- HBEGF (heparin binding EGF like growth factor)
- ELL2 (elongation factor for RNA polymerase II 2)
- IER2 (immediate early response 2)
- AVIL (advillin)
- TBC1D22B (TBC1 domain family member 22B)
- RGS16 (regulator of G protein signaling 16)
- CCNL1 (cyclin L1)
- ZNF335 (zinc finger protein 335)
- ZFX (zinc finger protein X-linked)
- CLK4 (CDC like kinase 4)
- SKIL (SKI like proto-oncogene)
- VCL (vinculin)
- AMOTL2 (angiomotin like 2)
- KHDRBS1 (KH RNA binding domain containing, signal transduction associated 1)
- KLF6 (KLF transcription factor 6)
- MAFF (MAF bZIP transcription factor F)
- PPP1R15A (protein phosphatase 1 regulatory subunit 15A)
- TNFRSF10B (TNF receptor superfamily member 10b)
- LINS1 (lines homolog 1)
- OR2B6 (olfactory receptor family 2 subfamily B member 6)
- MOK (MOK protein kinase)
- MXD1 (MAX dimerization protein 1)
- SRSF5 (serine and arginine rich splicing factor 5)
- RUNX1T1 (RUNX1 partner transcriptional co-repressor 1)
- IL6 (interleukin 6)
- NEAT1 (nuclear paraspeckle assembly transcript 1)
- ZRSR2P1 (ZRSR2 pseudogene 1)
- KLF10 (KLF transcription factor 10)
- HBP1 (HMG-box transcription factor 1)
- HOXC13 (homeobox C13)
- TXNIP (thioredoxin interacting protein)
- MAFG (MAF bZIP transcription factor G)
- CCN2 (cellular communication network factor 2)
- TCF25 (TCF25 ribosome quality control complex subunit)
- PER1 (period circadian regulator 1)
- RBM5 (RNA binding motif protein 5)
- DUSP4 (dual specificity phosphatase 4)
- DLX2 (distal-less homeobox 2)
- SERTAD3 (SERTA domain containing 3)
- CNOT4 (CCR4-NOT transcription complex subunit 4)
- NFAT5 (nuclear factor of activated T cells 5)
- GABARAPL1 (GABA type A receptor associated protein like 1)
- NR4A1 (nuclear receptor subfamily 4 group A member 1)
- H1-6 (H1.6 linker histone, cluster member)
- ZBTB43 (zinc finger and BTB domain containing 43)
- CCNT2 (cyclin T2)
- H3C6 (H3 clustered histone 6)
- CLK1 (CDC like kinase 1)
- JUN (Jun proto-oncogene, AP-1 transcription factor subunit)
- YTHDC1 (YTH N6-methyladenosine RNA binding protein C1)
- IP6K2 (inositol hexakisphosphate kinase 2)
- ATF7IP (activating transcription factor 7 interacting protein)
- SLC19A2 (solute carrier family 19 member 2)
- CATSPERB (catsper channel auxiliary subunit beta)
- ZEB1 (zinc finger E-box binding homeobox 1)
- NR4A3 (nuclear receptor subfamily 4 group A member 3)
- N4BP2L2 (NEDD4 binding protein 2 like 2)
- KLHL24 (kelch like family member 24)
- FOSB (FosB proto-oncogene, AP-1 transcription factor subunit)
- SPRY4 (sprouty RTK signaling antagonist 4)
- MAPRE2 (microtubule associated protein RP/EB family member 2)
- ZNF654 (zinc finger protein 654)
- AVPI1 (arginine vasopressin induced 1)
- NR4A2 (nuclear receptor subfamily 4 group A member 2)
- ZNF430 (zinc finger protein 430)
- CYP1A1 (cytochrome P450 family 1 subfamily A member 1)
- TNFAIP3 (TNF alpha induced protein 3)
- AFF4 (ALF transcription elongation factor 4)
- FOS (Fos proto-oncogene, AP-1 transcription factor subunit)
- PNRC1 (proline rich nuclear receptor coactivator 1)
- SFPQ (splicing factor proline and glutamine rich)
- CDK19 (cyclin dependent kinase 19)
- BCL6 (BCL6 transcription repressor)
- CCN1 (cellular communication network factor 1)
- WASL (WASP like actin nucleation promoting factor)
- SPTAN1 (spectrin alpha, non-erythrocytic 1)
- ZMYM5 (zinc finger MYM-type containing 5)
- ATF3 (activating transcription factor 3)
- RLF (RLF zinc finger)
- RASSF1 (Ras association domain family member 1)
- TPP1 (tripeptidyl peptidase 1)
- DCP1A (decapping mRNA 1A)
- EDN1 (endothelin 1)
- EED (embryonic ectoderm development)

Down-regulated or lower (100):
ADPRM, AMIGO2, ANKRD36B, ANKRD46, ANKZF1, ARMCX1, ASB13, BBX, BMP4, CAMTA1, CBR3, CCDC51, CHAC1, COQ8A, DET1, ECHDC3, EEF2KMT, EIF2B3, ERCC5, FADD, FAM86B1, FAM86C1P, FANCF, GEMIN4, GEMIN6,
GLS2, GTF2E1, GTF2H2B, HIRIP3, HPS6, HSPA1L, ITPKB, JRKL, KIZ, KRCC1, LINC00339, LOC100287590, MACROH2A2, MKKS, MPPED2, MXD3, NDST2, OXSM, PAAF1, PAGR1, PALB2, POGK, POLI, POP1, PPP1R3D,
PRR15L, PRR3, PUS7L, RAP1GAP2, RDH14, RHOBTB1, ROBO1, RPP40, RPUSD2, RRS1, RUFY2, S100PBP, SACS, SCO2, SCRN3, SLC25A28, SLC33A1, SLC44A1, SLF2, SOWAHC, SPC25, SYBU, TFB1M, THAP7, THNSL1,
TINF2, TNFRSF1A, TNFRSF21, TRIM27, TRIM45, TRMT1L, TSEN2, USP18, WDR25, WDR3, WDR4, WDR5B, XBP1, ZBED8, ZBTB24, ZBTB39, ZFP69B, ZNF23, ZNF239, ZNF248, ZNF337, ZNF623, ZNF696, ZNF7, ZXDC

Gene set: lanatoside C-3963
